Organism: Homo sapiens
Source: ChEA3 benchmark signatures
Content: genes that go up after a single transcription factor is knocked out, knocked down or overexpressed (GEO study)

Genes (243):
ABCA1, ABHD12, ACOT9, ADAR, AEN, AGRN, AHNAK, AJUBA, AKAP12, ANK1, APCDD1, ARF4, ARPC5L, ARRDC3, ATG3, ATP5F1E, ATP6V1B2, B4GALT5, BST2, CADM4, CALCA, CARHSP1, CCDC25, CCK, CCL5,
CEMIP2, CGAS, CHURC1, CLCF1, CLCN7, CLDN1, CMTR1, CPNE2, CRTAP, CSF1, CTDSP1, CTNNBL1, CTU2, CXCL10, CYLD, CYP1B1, DBR1, DDX24, DDX60, DENND1A, DEPDC7, DLG5, DLX2, DOK1, DPP7,
DSCC1, DTX3L, DUSP10, DYNLL2, ECM1, EEIG1, EFNB2, EIF2AK2, ELFN1, ELMOD2, ERAP1, EXOSC2, FAM110C, FAM13B, FEZ2, FGB, FOLH1, FRMD4A, GALC, GBP2, GBP3, GBP7, GCNT3, GET1, GGCT,
GJB4, GPCPD1, GPD1, GTF2H1, HAVCR2, HELZ2, HERC6, HEXA, HIP1, ID1, ID3, IFI35, IFI44, IFIT1, IFITM3, IGSF11, IL17D, IL2RG, IRF7, IRF9, IRGM, ISG15, ITGA2, ITGA5, ITGB3,
KALRN, KANK4, KRT15, KRT6A, LATS2, LBR, LFNG, LGALS3BP, LGALS9, LGR6, LIMD1, MAF, MALAT1, MCAM, MED22, MED28, MGA, MIMS2, MINDY3, MITD1, MNDA, MOV10, MRAS, MRPL20, MRPL36,
MRPL46, MRPS26, MRPS28, MTMR10, MX1, MX2, MYC, NAA20, NDUFAF4, NDUFB2, NECTIN1, NIPAL1, NUAK1, NUBP2, OAS2, OAS3, OASL, OGFR, OTUD6B, P4HA3, PADI1, PADI2, PADI3, PARP14, PDK4,
PHLDB2, PIK3R6, PIM1, PLA2G4A, PLAC8, PLEC, PLPP3, PLSCR2, PMM2, PMP2, PPP1R3A, PRPF31, PRSS23, PSMB10, PSTPIP2, PTGS2, PTPN21, RAB27B, RDH10, RELT, RFLNB, RIGI, RMDN2, RNF213, RPS6KA4,
RRAS2, RSAD2, RTP4, S100A7A, SAMD9L, SBSN, SCARB2, SCARNA13, SCARNA17, SDHB, SEMA5A, SERPINB9, SLC20A1, SLC35E3, SLC39A11, SLX9, SMAD6, SMAD7, SNORA33, SNORA61, SNORA73A, SNORA73B, SNORA75, SORBS1, SP100,
SPINK8, SPO11, SRGAP3, SSNA1, ST3GAL5, STAT1, STAT2, STEAP4, STXBP1, SYT13, TAGLN, TAP1, TAPBP, TARBP2, TDRD7, TGFBRAP1, TIMM10, TMEM106A, TMEM150A, TMEM18, TNFRSF12A, TOMM5, TOR1AIP1, TOR3A, TRIM21,
TRIM25, TRIM26, TRIM44, TRMT61A, UBE2L6, UBE3D, USP16, USP18, VDR, VPS37B, WDR4, WFDC12, XAF1, XDH, ZC3H13, ZDHHC23, ZNFX1, ZNHIT6

Experiment: IRF9 OE HUMAN GSE50002 CREEDSID GENE 1653 UP
